Organism: Homo sapiens
Source: Enrichr library LINCS L1000 Chem Pert
Set type: genes differentially expressed after treatment with a drug or compound
Resource: https://clue.io/

Up-regulated or higher (3):
- KBTBD11 (kelch repeat and BTB domain containing 11)
- AKT1 (AKT serine/threonine kinase 1)
- GM2A (ganglioside GM2 activator)

Down-regulated or lower (19):
P2RY13 METRN CMPK1 CPNE3 ITCH OPLAH IL6ST MOG DDX31 LAMB4 ADSL LSR AGK CYP2R1 BMAL1 CERS4 ITGA2B DNAH17 CENPS

Gene set: CPC008 VCAP 24H-ncgc00187483-01-10.0
